Organism: Homo sapiens
Source: Harmonizome dataset LINCS L1000 CMAP Signatures of Differentially Expressed Genes for Small Molecules
Set type: small molecule perturbation
Association: gene-small molecule associations by differential expression of gene following small molecule perturbation
Measurement: gene expression by L1000 assay

Increased expression (61):
MAP7 COL1A2 FOLR1 ANPEP ITGA4 CCND2 CLIC4 VIM ROBO1 SSBP2 PERP KCNJ2 THY1 INPP4B EID1 LUM NTS CHMP5 TMSB15A HLA-DQA1 LDOC1 GPC4 GPNMB SERPINA3 HS3ST3A1
TWF1 H1-2 NEBL MEIS2 IGFBP5 NLRP2 IDO1 MDFIC GPM6A TMEM158 MME ALCAM RAB31 P4HA1 WIF1 DHCR24 EXPH5 STC1 CTSV COL11A1 IFITM1 CHMP4A DSE IGFBP3 TRDV3
COL3A1 GLUL GPM6B CD47 SLC39A8 PLCB4 SERPING1 1060P11.3 CHI3L1 IL7R TRD

Decreased expression (147):
- ADGRG6 (adhesion G protein-coupled receptor G6)
- AKR1B10 (aldo-keto reductase family 1 member B10)
- ALDH1A2 (aldehyde dehydrogenase 1 family member A2)
- ARG1 (arginase 1)
- AURKA (aurora kinase A)
- BASP1 (brain abundant membrane attached signal protein 1)
- BAZ1A (bromodomain adjacent to zinc finger domain 1A)
- BCL6 (BCL6 transcription repressor)
- BIRC2 (baculoviral IAP repeat containing 2)
- BLCAP (BLCAP apoptosis inducing factor)
- BTG1 (BTG anti-proliferation factor 1)
- CALML5 (calmodulin like 5)
- CCNL1 (cyclin L1)
- CD24 (CD24 molecule)
- CDC25A (cell division cycle 25A)
- CDC42EP4 (CDC42 effector protein 4)
- CDCA4 (cell division cycle associated 4)
- CDK7 (cyclin dependent kinase 7)
- CEBPA (CCAAT enhancer binding protein alpha)
- CEBPB (CCAAT enhancer binding protein beta)
- CHORDC1 (cysteine and histidine rich domain containing 1)
- COA1 (cytochrome c oxidase assembly factor 1)
- CSRP1 (cysteine and glycine rich protein 1)
- CTSG (cathepsin G)
- CTSH (cathepsin H)
- CX3CR1 (C-X3-C motif chemokine receptor 1)
- CXCL8 (C-X-C motif chemokine ligand 8)
- DBF4 (DBF4-CDC7 kinase regulatory subunit)
- DDIT3 (DNA damage inducible transcript 3)
- DDIT4 (DNA damage inducible transcript 4)
- DHRS2 (dehydrogenase/reductase 2)
- DKK1 (dickkopf Wnt signaling pathway inhibitor 1)
- DNAJA1 (DnaJ heat shock protein family (Hsp40) member A1)
- DNAJB1 (DnaJ heat shock protein family (Hsp40) member B1)
- DUSP14 (dual specificity phosphatase 14)
- DUSP6 (dual specificity phosphatase 6)
- EIF5 (eukaryotic translation initiation factor 5)
- EZH2 (enhancer of zeste 2 polycomb repressive complex 2 subunit)
- FABP5 (fatty acid binding protein 5)
- FADS1 (fatty acid desaturase 1)
- FASTKD5 (FASTK mitochondrial RNA regulator 5)
- FCGBP (Fc gamma binding protein)
- FEM1B (fem-1 homolog B)
- FLRT2 (fibronectin leucine rich transmembrane protein 2)
- FOSL1 (FOS like 1, AP-1 transcription factor subunit)
- FOXJ3 (forkhead box J3)
- FOXO1 (forkhead box O1)
- GABPB1 (GA binding protein transcription factor subunit beta 1)
- GGNBP2 (gametogenetin binding protein 2)
- GPATCH8 (G-patch domain containing 8)
- GRWD1 (glutamate rich WD repeat containing 1)
- HERPUD1 (homocysteine inducible ER protein with ubiquitin like domain 1)
- HES1 (hes family bHLH transcription factor 1)
- HHEX (hematopoietically expressed homeobox)
- HRH1 (histamine receptor H1)
- HSPA1A (heat shock protein family A (Hsp70) member 1A)
- HSPA2 (heat shock protein family A (Hsp70) member 2)
- HSPA8 (heat shock protein family A (Hsp70) member 8)
- ID1 (inhibitor of DNA binding 1)
- ID2 (inhibitor of DNA binding 2)
- ID3 (inhibitor of DNA binding 3)
- IER2 (immediate early response 2)
- IER3 (immediate early response 3)
- IGFBP4 (insulin like growth factor binding protein 4)
- IRS2 (insulin receptor substrate 2)
- JMJD6 (jumonji domain containing 6, arginine demethylase and lysine hydroxylase)
- KAT6A (lysine acetyltransferase 6A)
- KCTD12 (potassium channel tetramerization domain containing 12)
- KDM3A (lysine demethylase 3A)
- KRT10 (keratin 10)
- KRT14 (keratin 14)
- KRT17 (keratin 17)
- LIPG (lipase G, endothelial type)
- MAFB (MAF bZIP transcription factor B)
- MAFF (MAF bZIP transcription factor F)
- MAP3K4 (mitogen-activated protein kinase kinase kinase 4)
- MARCKS (myristoylated alanine rich protein kinase C substrate)
- MBNL2 (muscleblind like splicing regulator 2)
- MCL1 (MCL1 apoptosis regulator, BCL2 family member)
- MMP7 (matrix metallopeptidase 7)
- MTF2 (metal response element binding transcription factor 2)
- MTUS1 (microtubule associated scaffold protein 1)
- MYBPC1 (myosin binding protein C1)
- MYC (MYC proto-oncogene, bHLH transcription factor)
- N4BP2L2 (NEDD4 binding protein 2 like 2)
- NCK1 (NCK adaptor protein 1)
- NET1 (neuroepithelial cell transforming 1)
- NFIL3 (nuclear factor, interleukin 3 regulated)
- NFKBIA (NFKB inhibitor alpha)
- NRIP1 (nuclear receptor interacting protein 1)
- NUP62 (nucleoporin 62)
- OSER1 (oxidative stress responsive serine rich 1)
- PARP2 (poly(ADP-ribose) polymerase 2)
- PKD1P1 (polycystin 1, transient receptor potential channel interacting pseudogene 1)
- PLAC8 (placenta associated 8)
- PNN (pinin, desmosome associated protein)
- POLG2 (DNA polymerase gamma 2, accessory subunit)
- POU2AF1 (POU class 2 homeobox associating factor 1)
- PPP1R12A (protein phosphatase 1 regulatory subunit 12A)
- PTX3 (pentraxin 3)
- RBM39 (RNA binding motif protein 39)
- RBM7 (RNA binding motif protein 7)
- RGS5 (regulator of G protein signaling 5)
- RHOB (ras homolog family member B)
- RHOF (ras homolog family member F, filopodia associated)
- RNMT (RNA guanine-7 methyltransferase)
- RPL27A (ribosomal protein L27a)
- RPL36AL (ribosomal protein L36a like)
- RPL38 (ribosomal protein L38)
- RPS11 (ribosomal protein S11)
- S100P (S100 calcium binding protein P)
- SAMD4A (sterile alpha motif domain containing 4A)
- SCAF8 (SR-related CTD associated factor 8)
- SECISBP2L (SECIS binding protein 2 like)
- SERPINB2 (serpin family B member 2)
- SERPINB5 (serpin family B member 5)
- SETD5 (SET domain containing 5)
- SLC17A9 (solute carrier family 17 member 9)
- SLC38A2 (solute carrier family 38 member 2)
- SMAD1 (SMAD family member 1)
- SMAD7 (SMAD family member 7)
- SOX4 (SRY-box transcription factor 4)
- SPINK1 (serine peptidase inhibitor Kazal type 1)
- ST6GAL1 (ST6 beta-galactoside alpha-2,6-sialyltransferase 1)
- TAF1D (TATA-box binding protein associated factor, RNA polymerase I subunit D)
- TBC1D4 (TBC1 domain family member 4)
- TBP (TATA-box binding protein)
- TBPL1 (TATA-box binding protein like 1)
- THUMPD1 (THUMP domain 1 NAT10 acetyltransferase adaptor)
- TIMM9 (translocase of inner mitochondrial membrane 9)
- TLE1 (TLE family member 1, transcriptional corepressor)
- TM4SF1 (transmembrane 4 L six family member 1)
- TSC22D2 (TSC22 domain family member 2)
- TSKU (tsukushi, small leucine rich proteoglycan)
- TUBB2A (tubulin beta 2A class IIa)
- TXLNA (taxilin alpha)
- USP3 (ubiquitin specific peptidase 3)
- WEE1 (WEE1 G2 checkpoint kinase)
- WIPF2 (WAS/WASL interacting protein family member 2)
- WSB1 (WD repeat and SOCS box containing 1)
- XBP1 (X-box binding protein 1)
- YTHDF1 (YTH N6-methyladenosine RNA binding protein F1)
- ZBED5 (zinc finger BED-type containing 5)
- ZCCHC2 (zinc finger CCHC-type containing 2)
- ZCCHC8 (zinc finger CCHC-type containing 8)
- ZFAND5 (zinc finger AN1-type containing 5)
- ZFP36L2 (ZFP36 like 2 zinc finger CCCH-type)

Gene set: BRD-K43389675_-666_HEPG2_6.0_h_10.0_um
